Organism: Homo sapiens
Source: CM4AI KOLF21J CRISPRi Gene Perturbation Atlas, Harmonizome

Up-regulated genes (222):
NAT16, LTF, SH2D1B, CAPN14, PIH1D2, C1orf141, ANKRD63, WDR87, AKAP14, SLC23A3, CXorf58, PTEN, TREH, WDR45, HCRTR2, TRIM55, XCL1, SOX7, SGK2, C1orf210, ATOH7, RNF225, CCDC42, GPR183, CFHR4,
LAMC2, DYNLT2, TLR7, C19orf38, SNAI2, OR2B6, ERICH6B, POLR2J3, WDR64, TDRD10, SP9, RALA, ADNP, PLPP4, FAM240C, GABRR1, UNC80, SLC39A12, ICAM1, GCNT2, KBTBD3, HAO2, ADAM8, FER1L6, PSORS1C1,
HEPHL1, ENTPD8, PDCL2, KMT2B, TRIM73, IRX1, POLR3E, TACR2, RGSL1, RTF2, LY6G6D, GIMAP4, TMCO2, H2BC3, GJB4, IL6, S100A5, GRAP2, BICDL1, OLIG1, PCDHGA4, SSX1, RANBP3L, SERPINB5, MC5R,
ACTL8, TAS2R41, C5AR1, SLC28A2, PNLDC1, P2RX7, KLHDC8A, TMEM236, APLN, ABCB6, TNFAIP3, RDH11, OTOR, TBX5, GDF10, CHCHD4, TRMT11, C6orf58, PRKRA, WFDC10A, SPON2, SVEP1, POGK, MYO7A, FRG2C,
COX6A2, ZNF467, KLF16, MUC1, CRYGN, IZUMO4, HEATR5A, COQ6, GABRG1, DEPP1, CHGA, TP63, DUSP29, PATE4, BRINP3, ZNF606, ARSF, POMC, IL5, SPOCK3, SZT2, SAMD11, PHGR1, ABRACL, ST6GALNAC1,
DUSP9, ZMYND11, OR10A4, DCAF8L2, CARD9, PDGFA, GOLGA8T, TEKT3, ANKRD2, TINCR, BFSP2, GGTA1, H4C1, HAS1, UCN2, IL34, EFCAB3, TECTA, AMBP, LOC107986837, HAUS8, WNT8B, ZNF648, CRYGA, MESD,
H3-3A, BGN, BDKRB2, TEDC2, POTEJ, COXFA4L3, GPR18, BCO1, TBC1D3B, RASSF6, MSS51, NDUFAF6, DEGS1, KMO, COL17A1, NOX3, TBC1D10A, GATM, ERVV-2, TM4SF19, CCDC186, C11orf86, GPR141, TRAPPC8, SHE,
ADORA3, CTAGE4, GPR35, BCL2L15, IRAG2, MT1M, OPRL1, AQP5, BAZ2B, MAP1LC3C, AP2S1, CXCL17, PGBDF, ZSWIM8, NPW, FERMT1, BMP8A, TEX53, SMIM45, PDE6C, MYPN, GJC1, TPPP2, IGF1, THNSL2,
LRRC1, NLRP10, C1S, GRIA2, BARHL1, MIX23, AMN, FIBIN, FRMPD2, GBP4, PF4V1, CTXN2, GOLGA6D, CCDC13, PLA2G2A, EPPIN, NELL1, SLC38A11, EIF4EBP2, TMIGD2, CSAG2, RASA4

Silenced gene: ALKBH5
